Set: CRIPT
Organism: Homo sapiens
Source: Harmonizome dataset CM4AI KOLF21J CRISPRi Gene Perturbation Atlas
Set type: gene perturbation
Association: gene-gene perturbation associations by differential expression of gene A following perturbation of gene B
Measurement: gene expression by RNA-seq
cysteine-rich PDZ-binding protein. This gene encodes a protein that binds to the PDZ3 peptide recognition domain. The encoded protein may modulates protein interactions with the cytoskeleton. A mutation in this gene resulted in short stature with microcephaly and distinctive facies. [provided by RefSeq, Jun 2014] (NCBI Entrez Gene Database, 9419)

Increased expression (213):
SPATA45 AK9 DND1 ECPAS SDS CARD6 ACADL PLA2G4B KLK5 SGMS2 RASAL3 PHOX2A KCNIP3 ENTHD1 LMX1B FIMP1 TSKS HRK SHOX PCDHB4 LRRC8D WDR87 SLC6A3 PROKR1 CHADL
SLC22A11 KLHL35 COL19A1 TMPRSS11F PRAMEF20 OVOL1 HRH4 HMGCLL1 RASL10A CEMP1 SLC46A3 MSC LRG1 SLC39A5 SLC9C2 POSTN CA9 C9orf152 KHDC3L CEP295NL PTX3 PCDHB1 DRICH1 NOXO1 DGAT2L6
CCNB3 PEAR1 LMO1 GFAP DLX4 TBX20 LOC124902694 STYXL2 STING1 SELE PCDHGA9 ROPN1L OPRM1 ADGRG3 HTRA4 CPNE8-AS1 FYB1 SMIM36 ACP4 GSTT4 DEFB131B CPLANE2 CIROP CABCOCO1 DYNC2I1
CCN6 TMEM271 FMO2 TAF9B C20orf202 ADGRG1 IL6 MSX2 PTP4A1 CD79A CD79B CCDC13 MBD5 ACTL8 PDE1B SH3TC1 CSGALNACT1 IMPG2 PLEK2 SAMD11 TARM1 GTSF1 BARX1 CDKN2A PCBP3
NKX3-1 PTK6 AQP9 ISL2 LPAR5 PRRX1 NUTM2A POU3F3 PXT1 ANKS4B PLA1A SST CD8A CD8B TOMM40L HLA-DOB OR13A1 CGB7 PLEKHS1 EFCAB8 DNAH12 CT55 RAD21L1 GLOD5 LRRC46
LCN2 MAP3K19 NIPAL4 ALAS2 NEK6 NPBWR1 LRRC32 DMRTC1 SLCO2B1 FBP2 SPAG6 GPAT2 PRR29 SPACA5 C2orf78 LAMB3 FAM151A NPM2 MPL GOLGA8J CHST5 VAX1 KLHL10 FGF9 POU4F1
ITGB7 AGPAT4 SLX1B SLC4A1 SERPINC1 CLEC9A PAIP1 IRX5 ANXA2R BTBD19 GPR68 UBXN10 RAF1 FZD7 NTN5 PADI4 ITLN2 CDK10 ZNF692 SLC2A3 CHST14 GLRB MT1X ITGA6 AGGF1
SLC45A1 CLCN1 GNAL ZC3H3 STK10 YPEL1 ARMH3 GTF2F2 KIF1B ADAMTS6 CNOT8 LGALSL TMTC1 SASH1 SH3D19 AGMO GLI3 WNT5B ASB16 CD24 TSPAN18 NUMA1 CCZ1B RPS6KC1 TTC21A
ERBB2 RDX MAD1L1 NDE1 HNRNPA1L3 EFL1 UBALD1 C20orf96 KSR2 SEZ6 ZNF33A ACOXL TDRKH

Decreased expression (95):
SMYD2, ABITRAM, MRPL12, PIGF, ZNF528, CDKN1A, NAMPT, THOC3, ZNF583, SLC10A4, ABCA2, KISS1R, CCDC149, CRMP1, GLIS2, ARHGAP39, SUPT20H, CRISPLD2, SPDYE10, SEMA4F, LMOD1, WNT3, MCMDC2, ATP5F1D, DOCK4,
PLXDC1, RPL15, CD4, SGCE, USP18, INSR, TMEM191C, HHLA1, ZNF506, IFT70B, PEAK3, SPMIP11, REPS2, PCDHGB3, CDNF, PROZ, KCND3, FAM43B, OR2A12, POM121L2, CNTN5, TUBB1, PDZRN4, MIXL1, C16orf54,
WDR24, EFEMP2, SAP25, SLC28A1, SIDT1, BCAS1, CBX8, TTC13, FOXP2, TTC29, STOML1, PRPH2, FUT9, SEC14L1, ANK3, ANKRD28, CRIPT, F8, LZTS3, STK40, GOLPH3, ATP1A1, ZNF823, PPP2R3C, RHPN1,
HAPLN1, B4GALNT3, PPM1L, KCNG1, SLC16A3, CACNA2D4, CC2D2B, CWF19L1, GHRL, CSK, PDP2, HAP1, KATNAL1, HLA-DMA, TIMM10, AVIL, UGT3A1, MCM3, ZNF701, SMC1A
